CRCGN014_HEPG2_3H:G20
Homo sapiens, Harmonizome dataset Carcinogenome Chemical Perturbation Carcinogenicity Signatures

sulfuric acid compound with 2-methyl-1,4-benzenediamine (1:1) 20.89 um perturbation at 3 h in HEPG2 (Carcinogenome)

Set type: small molecule perturbation
Association: gene-small molecule perturbation associations by differential expression of gene following small molecule perturbation
Measurement: gene expression by L1000 assay

Increased expression (30):
- GPATCH8 (G-patch domain containing 8)
- GSTZ1 (glutathione S-transferase zeta 1)
- LCN2 (lipocalin 2)
- TXNRD1 (thioredoxin reductase 1)
- CSK (C-terminal Src kinase)
- ABCC5 (ATP binding cassette subfamily C member 5)
- FOSL1 (FOS like 1, AP-1 transcription factor subunit)
- ABHD4 (abhydrolase domain containing 4, N-acyl phospholipase B)
- PPARG (peroxisome proliferator activated receptor gamma)
- GNAI1 (G protein subunit alpha i1)
- HMOX1 (heme oxygenase 1)
- KLHL21 (kelch like family member 21)
- NFATC4 (nuclear factor of activated T cells 4)
- IER3 (immediate early response 3)
- RRAGA (Ras related GTP binding A)
- MAST2 (microtubule associated serine/threonine kinase 2)
- AMDHD2 (amidohydrolase domain containing 2)
- TRIB1 (tribbles pseudokinase 1)
- HOXA10 (homeobox A10)
- CYCS (cytochrome c, somatic)
- RAP1GAP (RAP1 GTPase activating protein)
- TCFL5 (transcription factor like 5)
- MAP7 (microtubule associated protein 7)
- TRIM16 (tripartite motif containing 16)
- USP6NL (USP6 N-terminal like)
- RALGDS (ral guanine nucleotide dissociation stimulator)
- PAF1 (PAF1 component of Paf1/RNA polymerase II complex)
- SQSTM1 (sequestosome 1)
- ILK (integrin linked kinase)
- EVL (Enah/Vasp-like)

Decreased expression (26):
IARS2 ZNF586 SPAG4 PEG10 SLC35F2 CDC20 DHRS7 ST6GALNAC2 LDHD SLC7A5 CCNB1 PPP2R5E AZGP1 CD320 CCNB2 SUPV3L1 MVP WASHC4 TBC1D31 PSRC1 MAPK13 MAP4K4 MAD2L1 EFNB2 ABL1
EIF5
